Organism: Mus musculus
Source: Enrichr library HDSigDB Mouse 2021
Set type: gene signatures collected for Huntington's disease research
Resource: https://www.hdinhd.org/

Genes (111):
Ackr4, Actn2, Akap10, Ankrd52, Arg2, Bdh1, Birc6, Btbd19, C1qtnf12, Cacna1a, Cacul1, Casp9, Ccl19, Cdadc1, Cdr2, Clasp2, Cldnd1, Cln3, Cnot4, Cnot6l, Coq8a, Cplane1, Dact1, Dclk1, Ddit4l,
Dmtf1, Efnb2, Elmod3, Enox1, Enpp1, Epyc, Fancm, Fastkd1, Fbxo22, Firre, Fras1, Fzd4, Gabpb2, Galntl6, Ggnbp2, Glipr1, Gnas, Gnl2, Gria1, Grik2, Hhip, Hif1an, Hsd17b10, Iffo2, Ifna14,
Il17rc, Ints6, Ip6k1, Kdm6a, Limch1, Lins1, Lonrf2, Lrrc3, Magi1, Map1lc3b, Map3k12, Mapk6, Mphosph9, Mrpl48, Ncoa7, Nolc1, Nop56, Npas2, Ntm, Numa1, Nup214, Peli1, Piwil2, Pkp2, Pls1,
Plxnd1, Ppp1r9a, Ptger4, Rab21, Rabgap1l, Rad23b, Ralgapa1, Rbm20, Rfx4, Ric3, Ric8a, Rnf20, Rsl1d1, Saxo2, Sbk1, Scaf8, Sesn2, Sf3b6, Slc1a2, Slc35a5, Slc6a1, Slf1, Smad1, Smc6, Smox,
Soat1, Spire1, Stard4, Tbl1x, Thoc1, Timp4, Ube3a, Urm1, Uty, Zmiz1, Zw10

Gene list: Expression In 12 Mon YAC128 HD Mice GSE18551
Study: GSE18551
